# BRD-K93980445

Organism: Homo sapiens
Source: Harmonizome dataset LINCS L1000 CMAP Chemical Perturbation Consensus Signatures
Set type: small molecule perturbation
Association: gene-small molecule associations by differential expression of gene following small molecule perturbation
Measurement: gene expression by L1000 assay

Increased expression (25):
MT2A, CDKN2A, UAP1L1, CADM1, LYL1, ZNF669, PRKCH, SLC5A5, SLC5A2, NOCT, DCLRE1C, EPHB2, CASP2, MT1X, JAM2, COLQ, GJB3, GID4, CASZ1, CTTN, TOX, KRT33A, FBXL18, SLC22A8, FRMD1

Decreased expression (22):
- SRC (SRC proto-oncogene, non-receptor tyrosine kinase)
- TOX3 (TOX high mobility group box family member 3)
- MAPRE1 (microtubule associated protein RP/EB family member 1)
- VPS28 (VPS28 subunit of ESCRT-I)
- LDAH (lipid droplet associated hydrolase)
- MROH9 (maestro heat like repeat family member 9)
- CD226 (CD226 molecule)
- LUC7L (LUC7 like)
- NR3C1 (nuclear receptor subfamily 3 group C member 1)
- GZMB (granzyme B)
- ID4 (inhibitor of DNA binding 4)
- HOXB2 (homeobox B2)
- RTEL1 (regulator of telomere elongation helicase 1)
- EMSY (EMSY transcriptional repressor, BRCA2 interacting)
- JUN (Jun proto-oncogene, AP-1 transcription factor subunit)
- SLC7A10 (solute carrier family 7 member 10)
- KHDRBS1 (KH RNA binding domain containing, signal transduction associated 1)
- THBS4 (thrombospondin 4)
- RSF1 (remodeling and spacing factor 1)
- PBRM1 (polybromo 1)
- GP1BB (glycoprotein Ib platelet subunit beta)
- ZNF646 (zinc finger protein 646)
